Organism: Mus musculus
Source: Enrichr library RNAseq Automatic GEO Signatures Mouse
Set type: genes differentially expressed between conditions of a GEO RNA-seq study

Up-regulated or higher (250):
Igkv12-98, Mybpc1, Prr14, Tnn, Ifi27, Uqcr10, Alas2, Plp2, Plaur, Rpl21, Slc66a3, Tm4sf1, Asb14, Tmem119, Srl, Ctss, Mfge8, Tspan8, Ndufb4c, Ca2, Smpx, Cacng1, Spi1, Acan, Ifngr2,
Ccdc3, Odc1, Rcn3, Chil3, Gstm1, Apoo, Ano5, Rbx1, Gpd1, Rab3d, Mrc1, Mtrnr2l7, Dok3, Slfn2, Ndufb5, Ndufa9, Atp5if1, Rpl17, Cxcl14, Aldh4a1, Dctn6, Rps16-ps2, Apba3, Map1lc3b, Tyrobp,
Pf4, Carhsp1, B2m, Ly6c1, Rpl7a, Ltf, Jsrp1, Mpeg1, Mb, Prtn3, Asb11, Hspb6, Plin4, Nolc1, Timp1, Arhgdib, Adgre5, Decr1, Myot, Tmod1, Mgp, Tmt1a, Scara5, Babam1, Prdx2,
Pla2g12a, Tmem14c, Smyd1, Lsp1, Rpl28-ps1, Tmbim4, Scd2, Art1, 2410002F23Rik, H2-T22, Ecrg4, Stbd1, Dnaja4, Cat, Fbxo40, Pygm, H2bc4, Epdr1, Dcun1d2, Eid1, Atp5pd, Gpx8, Ighv9-3, Retnlg, Nfe2,
Ndufb10, Aldh1a1, Mpc1, Acadm, Tle5, Ndufa2, Uqcrh, Ecm1, Asb10, Sgca, Fam32a, Hmox1, Mrpl42, Serpinf1, Myoc, Rps26, Snu13, 9530068E07Rik, Ifitm6, Ndufa7, Elane, Gmpr, Camp, Rbfa, Sod1,
Dnase1l1, Atp5mf, Igfbp6, Hp, Padi4, Ifnar1, Mmp8, Rpl37a, Acaa2, Hsd17b11, Rpl23, Hspb1, Crlf2, Tmem109, Cytl1, Syk, Plaat3, Ifitm3, Rpl11, Adamtsl5, Ifitm2, S100a11, Steap4, Myoz1, CAAA01147332.1,
Ighv6-6, Uqcrb, Rrp1, Ampd1, Pcnt, Pram1, Ppbp, Rps6, Mrpl51, Cfp, Cd177, Ndufs5, Mrpl12, Wif1, Cyb5b, Ifi30, Ecsit, Serpinb1a, Aldh3b1, Psmb3, Crip2, Zwint, Hspb8, Tmem38a, Mfap5,
Chad, Dhrs7c, H2-Aa, Ldha, Use1, Tapbp, Nudt9, Txndc17, Slfn4, Ctsg, Eif3j1, Ighv1-26, Adgrg1, Pcna, Pde2a, Acadvl, Reep1, C1qb, Fcnb, Gmfg, 1110002E22Rik, Lynx1, Lmod3, AB124611, Hoxc10,
Rps15a, Ctsd, Spp1, Trp53, Cacng6, Hck, Irf3, Cpt1a, Pttg1ip, Tomm22, Acp1, Fam111a, Evi2b, Lyz2, Ncbp2as2, Ube2v1, Cerk, Cdh5, Tmem233, Ighg1, H2-Q6, Hbb-bt, Atp5f1d, Ncf1, Creg1,
BC031181, Apoe, Cfd, Litaf, Ccdc127, Pdcl3, Grpel1, Cisd1, Isca1, Rps27rt, Pla2g7, Pnp, Clec3a, Rab44, Tpi1, Smtnl1, Nap1l4, Rpl15-ps3, Gpx4, Igkv12-44, Stab1, Fabp3, Ube2l6, C1qa, Neurl3

Down-regulated or lower (250):
Dcc, Acaca, Actg-ps1, Actg1, Actg2, Aff4, Ahnak, Alcam, Ap2b1, Apbb2, App, Arhgap23, Ascc3, Ash1l, Atp2a2, BC021614, Birc6, Bltp1, Cav1, Ccn1, Ccnd1, Ccni, Cdc27, Cdh11, Chd2,
Chd3, Cited2, Ckap5, Cltc, Cnot1, Col12a1, Col1a1, Col1a2, Col5a1, Col5a2, Col7a1, Copa, Copb2, Cpa4, Crim1, Csnk1a1, Ddx3x, Dlc1, Dlg1, Dpysl2, Dsel, Dync1h1, Eef1a1, Eif2ak4, Eif3s6-ps2,
Eif4g2, Ep300, Ext1, Fbn1, Flna, Flnb, Fn1, Fos, Fscn1, Fst, Ftl1-ps2, Ftl2-ps, Fut8, Gja1, Gm10154, Gm10156, Gm11263, Gm11703, Gm11814, Gm11875, Gm11889, Gm12124, Gm12340, Gm12390, Gm12461,
Gm12482, Gm12643, Gm12710, Gm12901, Gm13194, Gm13597, Gm13771, Gm14046, Gm14121, Gm14373, Gm14494, Gm14676, Gm14681, Gm14776, Gm14857, Gm14892, Gm15159, Gm15266, Gm15653, Gm15725, Gm15732, Gm15937, Gm17060, Gm17383, Gm17511,
Gm2223, Gm27018, Gm28344, Gm29739, Gm33707, Gm35013, Gm37116, Gm37348, Gm4217, Gm4366, Gm4613, Gm4707, Gm5210, Gm5511, Gm5513, Gm5537, Gm5835, Gm5869, Gm5870, Gm6180, Gm6542, Gm6781, Gm8019, Gm8292, Gm8296,
Gm8458, Gm8648, Gm9083, Gm9372, Gm9436, Gm9687, Gm9826, Gstp-ps, Gtf2i, H2-M3, H2-T25, H2af-ps2, Hdlbp, Herc1, Hif1a, Hnrnpa1, Huwe1, Ifitm1, Igf2bp3, Itgb1, Kcnma1, Kdm5c, Kmt2c, Lamb1, Ldha-ps,
Lrp1, Ltbp1, Macf1, Maged1, Maged2, Map1b, Marcks, Med13l, Mest, Mme, Mmp14, Morf4l2, Pfn2, Mrc2, Myh9, Myof, Nav1, Ncoa4-ps, Ndst1, Nf1, Notch2, Npepps, Nr2f2, Nrep, Nrp1,
Nt5dc2, Nufip2, Nutf2-ps2, Ogt, Pabpc1, Pcbp2, Pgam1-ps2, Pld3, Plk2, Pls3, Prpf8, Prrc2c, Ptges3-ps, Ptx3, Pum1, Pxdn, Qki, Ranbp2, Ranbp2-ps1, Rbpj-ps3, RP23-157N11.6, RP23-41B18.5, Rpl10-ps6, Rpl10a-ps2, Rpl10l,
Rpl12-ps2, Rpl34-ps2, Rpl7a-ps12, Rps12-ps24, Sacs, Sbf2, Septin11, Sf3b1, Sfrp1, Slc38a2, Smarca1, Smg1, Smurf2, Snd1, Snrnp200, Son, Sox11, Spata20, Sptan1, Sptbn1, Stt3a, Syncrip, Tanc2, Tgfb2, Thbs1,
Tln1, Tmsb10, Tmsb4x, Tnc, Tnpo1, Tnrc6a, Trio, Trip12, Ttyh3, Tubb4b-ps1, Ubr4, Ubr5, Usp34, Usp9x, Vcl, Vim, Xpo1, Ywhae, Ywhaq, Ywhaz, Zbed6, Zfc3h1, Zfhx4, Zfp36l1, Zmym4

Gene set: Stabilization Counteracts Hmsc Articular GSE145019 1
Study: GSE145019
